Set: DL-thiorphan-6249
Species: Homo sapiens
Database: Enrichr library Old CMAP
Set type: genes differentially expressed after treatment with a drug or compound
Resource: http://www.broadinstitute.org/cmap/

Up-regulated or higher (100):
- ACTG2 (actin gamma 2, smooth muscle)
- ARAP1 (ArfGAP with RhoGAP domain, ankyrin repeat and PH domain 1)
- ARC (activity regulated cytoskeleton associated protein)
- ARHGAP44 (Rho GTPase activating protein 44)
- ARHGDIB (Rho GDP dissociation inhibitor beta)
- ARHGEF10 (Rho guanine nucleotide exchange factor 10)
- ART1 (ADP-ribosyltransferase 1)
- BDKRB1 (bradykinin receptor B1)
- BICD1 (BICD cargo adaptor 1)
- BTF3P11 (basic transcription factor 3 pseudogene 11)
- BTN3A1 (butyrophilin subfamily 3 member A1)
- CA4 (carbonic anhydrase 4)
- CARD10 (caspase recruitment domain family member 10)
- CCDC69 (coiled-coil domain containing 69)
- CDADC1 (cytidine and dCMP deaminase domain containing 1)
- CDHR2 (cadherin related family member 2)
- CEACAM1 (CEA cell adhesion molecule 1)
- CFAP69 (cilia and flagella associated protein 69)
- COL4A1 (collagen type IV alpha 1 chain)
- CYP4A22 (cytochrome P450 family 4 subfamily A member 22)
- DCAKD (dephospho-CoA kinase domain containing)
- DCT (dopachrome tautomerase)
- DYSF (dysferlin)
- EMC1 (ER membrane protein complex subunit 1)
- ENTPD1 (ectonucleoside triphosphate diphosphohydrolase 1)
- EPB41L1 (erythrocyte membrane protein band 4.1 like 1)
- ERG28 (ergosterol biosynthesis 28 homolog)
- FCMR (Fc mu receptor)
- FRMD4B (FERM domain containing 4B)
- GABRA2 (gamma-aminobutyric acid type A receptor subunit alpha2)
- GLYR1 (glyoxylate reductase 1 homolog)
- GRIP2 (glutamate receptor interacting protein 2)
- HABP2 (hyaluronan binding protein 2)
- HSF1 (heat shock transcription factor 1)
- IGFBP5 (insulin like growth factor binding protein 5)
- IRF1 (interferon regulatory factor 1)
- ITGA3 (integrin subunit alpha 3)
- JMJD4 (jumonji domain containing 4)
- KCNF1 (potassium voltage-gated channel modifier subfamily F member 1)
- KHDRBS2 (KH RNA binding domain containing, signal transduction associated 2)
- KIAA0040 (KIAA0040)
- KLK5 (kallikrein related peptidase 5)
- KSR1 (kinase suppressor of ras 1)
- LMF1 (lipase maturation factor 1)
- LOC100288640
- LOC171220
- MAP1S (microtubule associated protein 1S)
- MAPK8IP3 (mitogen-activated protein kinase 8 interacting protein 3)
- MCOLN3 (mucolipin TRP cation channel 3)
- MON2 (MON2 regulator of endosome-to-Golgi trafficking)
- MTHFR (methylenetetrahydrofolate reductase)
- MUC3A (mucin 3A, cell surface associated)
- MXD4 (MAX dimerization protein 4)
- MYO9B (myosin IXB)
- NADK (NAD kinase)
- NOL12 (nucleolar protein 12)
- NR2F1 (nuclear receptor subfamily 2 group F member 1)
- NRSN2 (neurensin 2)
- NTRK3 (neurotrophic receptor tyrosine kinase 3)
- NUP98 (nucleoporin 98 and 96 precursor)
- OASL (2'-5'-oligoadenylate synthetase like)
- PCDHGB5 (protocadherin gamma subfamily B, 5)
- PCGF2 (polycomb group ring finger 2)
- PHTF2 (putative homeodomain transcription factor 2)
- PIGQ (phosphatidylinositol glycan anchor biosynthesis class Q)
- PLCG1 (phospholipase C gamma 1)
- PLD3 (phospholipase D family member 3)
- PLEKHB1 (pleckstrin homology domain containing B1)
- PLEKHM1 (pleckstrin homology and RUN domain containing M1)
- PLPPR2 (phospholipid phosphatase related 2)
- PMP2 (peripheral myelin protein 2)
- QPCT (glutaminyl-peptide cyclotransferase)
- RASA3 (RAS p21 protein activator 3)
- RBFOX1 (RNA binding fox-1 homolog 1)
- RBM34 (RNA binding motif protein 34)
- REL (REL proto-oncogene, NF-kB subunit)
- RGS12 (regulator of G protein signaling 12)
- RNASE2 (ribonuclease A family member 2)
- RPL10L (ribosomal protein L10 like)
- SCG2 (secretogranin II)
- SFTPB (surfactant protein B)
- SLC12A8 (solute carrier family 12 member 8)
- SLC13A3 (solute carrier family 13 member 3)
- SLC2A11 (solute carrier family 2 member 11)
- SPAST (spastin)
- SPPL2B (signal peptide peptidase like 2B)
- TCF4 (transcription factor 4)
- TEX261 (testis expressed 261)
- TMPRSS2 (transmembrane serine protease 2)
- UTS2 (urotensin 2)
- UTY (ubiquitously transcribed tetratricopeptide repeat containing, Y-linked)
- VPS50 (VPS50 subunit of EARP/GARPII complex)
- XRCC4 (X-ray repair cross complementing 4)
- XYLB (xylulokinase)
- ZCCHC14 (zinc finger CCHC-type containing 14)
- ZER1 (zyg-11 related cell cycle regulator)
- ZNF253 (zinc finger protein 253)
- ZNF37BP (zinc finger protein 37B, pseudogene)
- ZNF74 (zinc finger protein 74)
- ZSCAN9 (zinc finger and SCAN domain containing 9)

Down-regulated or lower (100):
- ABCC4 (ATP binding cassette subfamily C member 4 (PEL blood group))
- ACTR3B (actin related protein 3B)
- AEN (apoptosis enhancing nuclease)
- ALG12 (ALG12 alpha-1,6-mannosyltransferase)
- ALOX12P2 (arachidonate 12-lipoxygenase pseudogene 2)
- ANKS1A (ankyrin repeat and sterile alpha motif domain containing 1A)
- ANO10 (anoctamin 10)
- APBB3 (amyloid beta precursor protein binding family B member 3)
- APPL2 (adaptor protein, phosphotyrosine interacting with PH domain and leucine zipper 2)
- ARHGEF10L (Rho guanine nucleotide exchange factor 10 like)
- ARMC7 (armadillo repeat containing 7)
- ATAD5 (ATPase family AAA domain containing 5)
- BAHD1 (bromo adjacent homology domain containing 1)
- BAX (BCL2 associated X, apoptosis regulator)
- C1GALT1 (core 1 synthase, glycoprotein-N-acetylgalactosamine 3-beta-galactosyltransferase 1)
- CBX4 (chromobox 4)
- CCDC85C (coiled-coil domain containing 85C)
- CEBPZ (CCAAT enhancer binding protein zeta)
- CEP72 (centrosomal protein 72)
- CHMP7 (charged multivesicular body protein 7)
- CIAO3 (cytosolic iron-sulfur assembly component 3)
- CILK1 (ciliogenesis associated kinase 1)
- CLCN5 (Cl-/H+ antiporter 5)
- CLDN15 (claudin 15)
- CRIM1 (cysteine rich transmembrane BMP regulator 1)
- CTSC (cathepsin C)
- CYP27B1 (cytochrome P450 family 27 subfamily B member 1)
- DBR1 (debranching RNA lariats 1)
- DEAF1 (DEAF1 transcription factor)
- DHRS2 (dehydrogenase/reductase 2)
- DHRS7B (dehydrogenase/reductase 7B)
- DNAJC12 (DnaJ heat shock protein family (Hsp40) member C12)
- EVPL (envoplakin)
- F3 (coagulation factor III, tissue factor)
- F8 (coagulation factor VIII)
- FAM50A (family with sequence similarity 50 member A)
- FOXRED2 (FAD dependent oxidoreductase domain containing 2)
- FUT1 (fucosyltransferase 1 (H blood group))
- GAB2 (GRB2 associated binding protein 2)
- GABPA (GA binding protein transcription factor subunit alpha)
- GNG4 (G protein subunit gamma 4)
- GRAMD4 (GRAM domain containing 4)
- GUSBP3 (GUSB pseudogene 3)
- H1-3 (H1.3 linker histone, cluster member)
- H2AC11 (H2A clustered histone 11)
- HDHD3 (haloacid dehalogenase like hydrolase domain containing 3)
- HIRA (histone cell cycle regulator)
- HSPA2 (heat shock protein family A (Hsp70) member 2)
- IRF6 (interferon regulatory factor 6)
- LAMA3 (laminin subunit alpha 3)
- LGALSL (galectin like)
- LOC100272216
- LOC100288007
- LOC285830
- LRIG1 (leucine rich repeats and immunoglobulin like domains 1)
- LZTR1 (leucine zipper like post translational regulator 1)
- MAPKBP1 (mitogen-activated protein kinase binding protein 1)
- MTNAP1 (mitochondrial nucleoid associated protein 1)
- NEK11 (NIMA related kinase 11)
- OPA3 (outer mitochondrial membrane lipid metabolism regulator OPA3)
- OSGEPL1 (O-sialoglycoprotein endopeptidase like 1)
- PADI2 (peptidyl arginine deiminase 2)
- PAQR3 (progestin and adipoQ receptor family member 3)
- PARD6A (par-6 family cell polarity regulator alpha)
- PCSK7 (proprotein convertase subtilisin/kexin type 7)
- PCYT2 (phosphate cytidylyltransferase 2, ethanolamine)
- PHACTR4 (phosphatase and actin regulator 4)
- PHLDA3 (pleckstrin homology like domain family A member 3)
- PPIP5K2 (diphosphoinositol pentakisphosphate kinase 2)
- PTCD2 (pentatricopeptide repeat domain 2)
- PUS7L (pseudouridine synthase 7 like)
- PYGB (glycogen phosphorylase B)
- QTRT1 (queuine tRNA-ribosyltransferase catalytic subunit 1)
- RBM41 (RNA binding motif protein 41)
- RINT1 (RAD50 interactor 1)
- RNF115 (ring finger protein 115)
- ROBO1 (roundabout guidance receptor 1)
- RPL13P5 (ribosomal protein L13 pseudogene 5)
- SH2B3 (SH2B adaptor protein 3)
- SLC4A1AP (solute carrier family 4 member 1 adaptor protein)
- SLC68A1 (solute carrier family 68 member 1)
- SMUG1 (single-strand-selective monofunctional uracil-DNA glycosylase 1)
- SNAI2 (snail family transcriptional repressor 2)
- SNX16 (sorting nexin 16)
- SPHK1 (sphingosine kinase 1)
- STXBP2 (syntaxin binding protein 2)
- SUOX (sulfite oxidase)
- TBC1D4 (TBC1 domain family member 4)
- TEDC2 (tubulin epsilon and delta complex 2)
- THNSL1 (threonine synthase like 1)
- TNKS2 (tankyrase 2)
- TRAPPC11 (trafficking protein particle complex subunit 11)
- TRMT13 (tRNA methyltransferase 13)
- TRPC4AP (transient receptor potential cation channel subfamily C member 4 associated protein)
- TSPAN14 (tetraspanin 14)
- TTC17 (tetratricopeptide repeat domain 17)
- TUBA3D (tubulin alpha 3d)
- TXLNA (taxilin alpha)
- USP21 (ubiquitin specific peptidase 21)
- ZNF268 (zinc finger protein 268)
